Gene list: AC-73-GJ74_10uM
Species: Homo sapiens
Database: Harmonizome dataset NIBR DRUG-seq U2OS MoA Box Gene Expression Profiles
Description: Dose=10uM, KU-55933, ATM Kinase Inhibitors;DNA Repair Inhibitors targeting ATM (Novartis, 5278396)
Link: https://pubchem.ncbi.nlm.nih.gov/compound/5278396
Set type: drug perturbation
Association: gene-drug perturbation associations by differential expression of gene following drug perturbation
Measurement: gene expression by RNA-seq

Increased expression (4):
- NPC2 (NPC intracellular cholesterol transporter 2)
- SQSTM1 (sequestosome 1)
- EEF1D (eukaryotic translation elongation factor 1 delta)
- MT2A (metallothionein 2A)
